Organism: Homo sapiens
Source: Enrichr library HDSigDB Human 2021
Set type: gene signatures collected for Huntington's disease research
Resource: https://www.hdinhd.org/

Genes (171):
ACVRL1, ADCY3, ADCY8, AGXT, AMOTL2, AP1S3, AP3B2, ASTN1, ATP7B, BCKDK, BGLAP, BORCS5, CCL28, CD14, CDH18, CDK6, CDKL2, CES1, CES1P1, CHTF8, COPE, CRAMP1, CRHR1, CTBP2, DCK,
DCT, DCUN1D2, DDN, DDRGK1, DDX6, DEDD2, DERPC, DEUP1, DIDO1, DLGAP2, DNAJC28, DOCK4, DPPA4, DRD3, EIPR1, EPS8L1, ERC1, ERC2, ESCO1, ESS2, FAM110A, FAM161A, FAM234A, FBXO32, FBXO42,
FCGR2A, FCGR2B, FCGR2C, FIGNL1, FOXD3, GAK, GLMN, GPR37L1, HELZ, HES7, HLCS, HMGCS2, HMX1, HOMER1, HS3ST3A1, HS3ST3B1, HSD11B1, IGSF3, ITM2A, KAT2B, KDM4A, KIAA0319L, KIF22, KLHDC2, KSR2,
LDLRAP1, LINC02210-CRHR1, LMNA, LPAR6, LRCH1, LRCH2, LRRFIP1, MAGEB1, MAGEB2, MAGEB4, MAGEB6, MAGEB6B, MDP1, MGARP, MLF2, MTA2, MUC1, MYL12A, MYL12B, NEMP2, NEU4, NFIC, NOL7, NRXN3, NSL1,
OLIG1, OR2AK2, OR4X2, OR6C76, OSTM1, OXGR1, PACSIN3, PCDH8, PCDHA6, PCDHA8, PDCL2, PELI3, PI4K2B, PICK1, PIGC, PLD5, PMAIP1, POLR2C, PPP1R7, PPP2R3B, PRKAG1, PRMT8, PSMD11, PSMD8, PTGDR2,
PTP4A3, RAB34, RAB5A, RANBP3L, RAP1B, RAP1BL, RBBP8NL, RCC2, RESF1, RHOJ, RPIA, RPPH1, RRAGC, SACK1H, SAP18, SEMA3C, SLC25A3, SLIRP, SNX13, SPIB, STAT4, STXBP5L, SVOP, SWSAP1, SYNGAP1,
TAAR7P, TBCCD1, THOP1, TIRAP, TMC1, TMEM129, TRIM62, TRNAU1AP, TUBB2A, TUBB2B, TUT7, TXNDC15, USHBP1, UXT, VAMP3, VGLL4, WDR45, XTBD1, ZC3HAV1, ZFP36L2, ZMYND8

Gene set: Influence Of REST Knock Down On Expression In HdhQ109 HD Mice GSE42107
Study: GSE42107
